Organism: Homo sapiens
Source: Harmonizome dataset DeepCoverMOA Drug Mechanisms of Action
Set type: drug perturbation
Association: gene-small molecule associations by differential expression of gene following small molecule perturbation
Measurement: protein expression by mass spectrometry

High expression (99):
BBS9, NPHP3, ARID3A, BCOR, KMT2B, DHFR, AZGP1, SPTA1, ADGRV1, PREX1, MANEAL, CFAP57, PLEKHH2, NIN, CNST, ADISSP, ZFYVE9, BAIAP2, MRPS18C, SEMA6B, NLGN2, B2M, DOCK3, TMEM94, MPV17L2,
DOLPP1, B4GALT2, RPL30, PWWP3A, PLEKHG4, DAB2, ASB3, RPL36A, MARCKS, ERCC6L2, KSR2, KLHL20, GLI2, GATC, TSEN15, RAPGEF5, COL17A1, CEMIP, ZNF274, FZD1, LIPH, APLF, XRCC2, PDZD11, NAF1,
ZNF436, CYP1A1, NHEJ1, ENTPD7, DST, ZNF197, WEE1, HDDC3, ETAA1, DCAF16, RIN3, NPHP4, TNNI3, ZNF777, TRAK2, ALKBH5, RASSF3, DNAL1, ZNF282, CDK6, AXIN2, MATR3, HPS1, TRIB3, FZD2,
PCLO, KHDRBS1, NUDT1, NFE2L1, METTL6, TANK, RCBTB1, C2CD3, ZBTB48, EGR1, ARHGEF39, DZIP3, TRMT2B, OGFOD2, MYC, ALPK1, ZBTB39, UBE2R2, R3HDM4, NR1D2, SH2D4A, TBC1D31, CEP128, MAGEA12

Low expression (100):
- PPP1R2B (PPP1R2 family member B)
- LDHD (lactate dehydrogenase D)
- HAL (histidine ammonia-lyase)
- GPATCH2L (G-patch domain containing 2 like)
- MRPL50 (mitochondrial ribosomal protein L50)
- MIEF1 (mitochondrial elongation factor 1)
- TADA2B (transcriptional adaptor 2B)
- MT-ND4 (mitochondrially encoded NADH dehydrogenase 4)
- POP5 (POP5 ribonuclease P/MRP subunit)
- ROR1 (ROR family WNT receptor 1)
- DEAF1 (DEAF1 transcription factor)
- PCSK9 (proprotein convertase subtilisin/kexin type 9)
- CLIC3 (CLIC family member 3)
- PCMTD1 (protein-L-isoaspartate (D-aspartate) O-methyltransferase domain containing 1)
- OSTF1 (osteoclast stimulating factor 1)
- MAF1 (MAF1 negative regulator of RNA polymerase III)
- ALDH1L1 (aldehyde dehydrogenase 1 family member L1)
- PHYKPL (5-phosphohydroxy-L-lysine phospho-lyase)
- HS6ST1 (heparan sulfate 6-O-sulfotransferase 1)
- POLR2I (RNA polymerase II subunit I)
- JOSD1 (Josephin domain containing 1)
- FN1 (fibronectin 1)
- ZNF771 (zinc finger protein 771)
- SLC25A23 (solute carrier family 25 member 23)
- LIPA (lipase A, lysosomal acid type)
- ETNK2 (ethanolamine kinase 2)
- TMC4 (transmembrane channel like 4)
- MTSS2 (MTSS I-BAR domain containing 2)
- PPP1R14C (protein phosphatase 1 regulatory inhibitor subunit 14C)
- ZNF14 (zinc finger protein 14)
- BLOC1S5 (biogenesis of lysosomal organelles complex 1 subunit 5)
- FAM8A1 (family with sequence similarity 8 member A1)
- KLHL9 (kelch like family member 9)
- COMMD6 (COMM domain containing 6)
- RNF26 (ring finger protein 26)
- LSM1 (LSM1 homolog, mRNA degradation associated)
- SLC38A12 (solute carrier family 38 member 12)
- OPTN (optineurin)
- PTK6 (protein tyrosine kinase 6)
- NOL3 (nucleolar protein 3)
- PFKFB4 (6-phosphofructo-2-kinase/fructose-2,6-biphosphatase 4)
- CD58 (CD58 molecule)
- ZC3H6 (zinc finger CCCH-type containing 6)
- CCNI (cyclin I)
- ARHGEF4 (Rho guanine nucleotide exchange factor 4)
- ARG2 (arginase 2)
- CPE (carboxypeptidase E)
- TMC6 (transmembrane channel like 6)
- ABCB11 (ATP binding cassette subfamily B member 11)
- ANKRD39 (ankyrin repeat domain 39)
- PRR3 (proline rich 3)
- MT1L (metallothionein 1L (pseudogene))
- DUS4L (dihydrouridine synthase 4 like)
- GM2A (ganglioside GM2 activator)
- ABCC10 (ATP binding cassette subfamily C member 10)
- NDUFS5 (NADH:ubiquinone oxidoreductase subunit S5)
- CIB1 (calcium and integrin binding 1)
- DGCR2 (DiGeorge syndrome critical region gene 2)
- PDE2A (phosphodiesterase 2A)
- CA8 (carbonic anhydrase 8 (inactive))
- VEZT (vezatin, adherens junctions transmembrane protein)
- COA5 (cytochrome c oxidase assembly factor 5)
- ZNF414 (zinc finger protein 414)
- ATE1 (arginyltransferase 1)
- ERG28 (ergosterol biosynthesis 28 homolog)
- RAP1GAP2 (RAP1 GTPase activating protein 2)
- PRKCG (protein kinase C gamma)
- KCTD21 (potassium channel tetramerization domain containing 21)
- CTSL (cathepsin L)
- FXN (frataxin)
- TMEM134 (transmembrane protein 134)
- BSDC1 (BSD domain containing 1)
- FTH1 (ferritin heavy chain 1)
- MCOLN1 (mucolipin TRP cation channel 1)
- MT1X (metallothionein 1X)
- MSLN (mesothelin)
- CHCHD1 (coiled-coil-helix-coiled-coil-helix domain containing 1)
- HINFP (histone H4 transcription factor)
- ABLIM2 (actin binding LIM protein family member 2)
- HLA-F (major histocompatibility complex, class I, F)
- APOE (apolipoprotein E)
- DTD2 (D-aminoacyl-tRNA deacylase 2)
- PLEKHB1 (pleckstrin homology domain containing B1)
- ABCB4 (ATP binding cassette subfamily B member 4)
- MIGA2 (mitoguardin 2)
- STK16 (serine/threonine kinase 16)
- SLC17A5 (solute carrier family 17 member 5)
- MT-CO1 (mitochondrially encoded cytochrome c oxidase I)
- MROH6 (maestro heat like repeat family member 6)
- USP20 (ubiquitin specific peptidase 20)
- CDKN1B (cyclin dependent kinase inhibitor 1B)
- UBE2B (ubiquitin conjugating enzyme E2 B)
- TP53 (tumor protein p53)
- SNRPF (small nuclear ribonucleoprotein polypeptide F)
- CBR3 (carbonyl reductase 3)
- COL14A1 (collagen type XIV alpha 1 chain)
- BDH2 (3-hydroxybutyrate dehydrogenase 2)
- MED8 (mediator complex subunit 8)
- ARSD (arylsulfatase D)
- INVS (inversin)

Gene list: Imiquimod
An imidazoquinoline that has formula C14H16N4. (Chemical Entities of Biological Interest Ontology, CHEBI_36704)
Link: https://pubchem.ncbi.nlm.nih.gov/compound/57469
